# Cell-essential genes in SLR26

Organism: Homo sapiens
Source: BioGRID ORCS
Library: Avana (CRISPRn, knockout, Cas9)
Format: Pool, negative selection
Genes scored: 17670
Analysis: CERES
Hit criterion: Score.2 (FDR) < 0.05
Study: Meyers RM (2017), PMID 29083409

To identify gene hits at an FDR < 0.05, ORCS estimated FDRs for the CERES Avana dataset using customized gold-standard positive and negative sets of genes. The custom positive set included genes essential in at least 90% of cell lines in both the CERES Avana dataset (PMID:29083409) and the 10 lines included in Bertomeu et al. (PMID:29038160). The custom negative set included genes essential in zero cell lines from one of the two datasets and in <=10% of the other dataset.

Hits (1758):
PSMA1, RAN, SNRPD1, PSMA6, CDC123, YRDC, PSMD7, WEE1, PSMB3, SNRPF, POLR2L, YARS1, PSMA3, EIF2S1, VCP, ATP6V1B2, SARS1, COPB1, PSMA5, RPS20, KIF11, CHEK1, SMU1, RPL18, NEDD8,
PSMA2, POLR1C, HNRNPK, PSMA4, CHAF1B, POLR3A, EEF2, DBR1, LTO1, PSMD14, PHF5A, KPNB1, PCNA, SS18L2, RPL12, ETF1, POLE2, RPL23, GINS2, RPL4, RPS29, CDC45, DHDDS, BUB3, COPB2,
ATP6V0C, CCT3, SNRNP200, RNGTT, LRR1, SF3A1, LUC7L3, RPL27, PRPF8, ATP6V0B, SF1, EIF3A, TBC1D3C, TXNL4A, RPS13, SBDS, CDK1, RPLP2, ALG11, PSMD6, NEDD1, PRELID1, SNRPA1, RUVBL1, POLR2E,
LSM2, INTS11, XPO1, UBL5, NARS1, CLNS1A, RPL10A, PUF60, RPL5, POLR2I, TARS1, RSL24D1, RPL37, GPN1, TRAPPC4, SRSF3, RABGGTA, PRPF19, SRP54, CTCF, SPC24, ANKLE2, CDC16, UTP15, TRAPPC3,
CARS1, CSE1L, SF3B3, PRPF31, RBM22, INTS9, FAU, RABGGTB, RRM2, DUT, CAPZB, SNRPB, RPS11, FARSB, MAK16, WDR43, AARS1, SF3B4, RPL27A, POLR2A, NIP7, DNAJC17, COPA, RPL7, HSPA9,
ESPL1, CDC27, ATP6V1F, VPS25, RAD21, UFM1, RRM1, KARS1, RPS9, POLE, ZPR1, RPS15A, RFC3, UTP4, NFS1, CKAP5, RNPC3, TRNT1, ANAPC11, CHMP6, MTOR, RPL19, TRMT112, MED30, PSMB4,
RPL8, RPL24, SOD1, ISCU, YJU2, POLR3K, RPL9, SRBD1, RPL35, TINF2, SFPQ, POLR2B, DPAGT1, DTL, NSF, TOP2A, U2AF1, USP36, RPL11, TANGO6, NOP58, POLR3B, AURKB, AIRIM, SNRPE,
RPS24, CDC20, RPL14, POLR2J, PAFAH1B1, XAB2, RPS3, CDCA8, ARL2, PWP2, SRP14, NUP133, DHX8, ATP6V1A, U2AF2, PAK1IP1, CIAO3, PSMC3, RPL3, RBM14, NOP56, UBTF, PSMB2, BIRC5, BUB1B,
ATP6V1G1, SNU13, TRAPPC11, RPS16, SNRPD2, RACK1, SNRPG, RPS17, RCC1, DDX54, ARCN1, RPP21, NCAPG, GPN2, NACA, POLR1B, EIF4A3, DHX37, DDB1, SSRP1, ABCE1, RUVBL2, MAD2L2, RPS8, PLK1,
TUBGCP2, PRC1, QARS1, POLR1A, BUD23, CFLAR, POLR2K, EIF3CL, MTBP, INTS3, PDRG1, TUT1, POLR2C, EFL1, YKT6, RPL18A, OSGEP, TIMELESS, SRSF2, NUDT21, ATP2A2, RPA1, POLR3H, DYNC1H1, BRF2,
EIF1AD, PRPF38A, SEC61A1, ATP1A1, WDR5, SMC2, SBNO1, RRP12, RFC2, DONSON, FBL, PSMD4, CDC23, RPAP1, GTPBP4, EPRS1, RPS6, NUTF2, EIF4A1, POLD3, HARS1, COG3, MTREX, DAD1, SNRPD3,
SUPT16H, DDX56, MCM2, TRAPPC1, PSMG4, NUP43, KIF23, CDK7, BUD31, RPL7A, SPOUT1, DDX55, COPE, MED8, SSU72, GINS1, SNRNP35, GGPS1, GUK1, DDX10, GRB2, DDX49, URB1, NCBP2, PSMD3,
RPS25, HAUS1, ANAPC2, TUBB, MRTO4, PMPCA, NDC80, RSL1D1, SF3A2, RPLP0, PDCD11, PFDN2, GINS4, RPL17, PSMA7, TUBG1, EIF3E, RPL37A, MCM5, SMC3, ALDOA, CNOT3, PDCD2, CLP1, COPG1,
SAP30BP, SAP18, CLTC, GTF2A2, NUP85, ECT2, WNK1, SF3B5, TBC1D3H, RAE1, EXOSC8, HINFP, UPF2, IARS1, ARIH1, WDR74, TMA16, EIF5, SYS1, TSR1, HSPA5, CCT4, COPZ1, PRIM1, TONSL,
MVK, EIF3I, PSMD11, TCP1, SPC25, GTF2B, CDC5L, RPS28, WARS1, TTK, WDR82, LYRM4, TMED2, HYOU1, SCFD1, SF3B2, MYC, CDC6, POLR2D, MASTL, CDC7, PIK3C3, USP5, DDX47, PSMG2,
EMC7, EIF3G, SRSF7, MDM2, POP5, RPS19, MED11, NUF2, SEC13, TAF5, UBA5, WDR18, CDK9, TPX2, NPLOC4, FEN1, PSMD1, CFAP298, SNAP23, TRAPPC8, NOP10, DYNLRB1, PABPN1, ELP3, HNRNPC,
NAA50, RACGAP1, ALG1, SDE2, ECD, SMG6, DTYMK, VPS18, COPS6, SNW1, NOL9, RPL32, RBM17, GTF3A, SRSF1, CRCP, IPO7, GEMIN5, LONP1, WDR55, EIF2B2, CIAO1, PPP1R12A, PPP2R1A, KIN,
INCENP, RPAIN, EEF1A1, NOP2, RPL15, UBR4, ERH, RPTOR, MCM6, SPCS2, SUPT6H, CRNKL1, COPS4, EIF2B1, DHX15, PSMC5, SACM1L, UQCRH, SYF2, CWC22, RPL13, WDR12, NAT10, SF3B1, CSNK2B,
NELFB, TAF1C, CHERP, PRPF38B, PKMYT1, BANF1, ATP6V1E1, WDR7, ZMAT2, AURKA, MARS1, ALG14, RPL26, TOP3A, RRP1, EIF4G2, EXOSC10, PRPF4, YPEL5, SPCS3, PSMC1, NUP93, PAM16, MIS18A, PES1,
SNAPC5, GNL2, GTF2E2, RPA2, SART3, PRELID3B, CHAF1A, BMS1, RPP40, NOP16, STX5, RBM19, CIAPIN1, CCT2, TLN1, ATP6V1C1, ELP6, VARS1, GPN3, DNAJC9, COPS5, EIF2B3, CTDP1, RPS23, RPS18,
MED17, XRCC6, INTS1, MCM7, PSMD13, PHB2, BRIX1, RFT1, LSM7, SUPT5H, PRPF6, PHB1, VPS51, CCNH, NOL10, FARSA, TERF2, TRIAP1, CPSF1, SASS6, PLRG1, SRP68, WDR75, RRN3, PSMB7,
SRP72, RPS14, ISY1, PPP2CA, DMAP1, GRPEL1, ELP5, RAD17, TTC27, GOSR2, TUBGCP3, IMP4, INTS5, GMPPB, MCM4, POLR2G, SLC39A7, POLR3F, EIF3F, AFG2B, PELP1, TXN, NRDE2, NVL, DDX42,
NOB1, TIMM10, FOXD4, INTS4, RPL31, RRS1, ZNF830, ST20-MTHFS, HAUS5, RPL23A, CENPN, UPF1, EIF3H, RAD9A, RNMT, ABCF1, THOC1, RPF2, HMGCS1, EIF3M, EIF3B, NCBP1, TAF6, DDX41, RPL38,
SGO1, MAD2L1, NUCLEOLIN, TOMM22, FERMT2, SRRM1, MLST8, RPL30, TNPO3, NCAPD3, DARS1, XRN2, SMG1, RPN1, NIFK, DCTN5, NAPA, CDCA5, NUS1, PPP1R15B, RBM8A, ANAPC4, UBE2M, RPA3, RAC1,
NLE1, GSPT1, NUDC, SRSF11, AHCTF1, HAUS4, PPAN, DDOST, RPL34, SNRPC, UTP20, WDR3, CCT8, NAA15, TBCD, NOC3L, CUL2, FBXO5, SEH1L, CDC37, NOP14, UBE2I, TAF8, EXOSC6, TBCB,
RPP14, NOC4L, POLA2, SPRTN, RBM39, NMD3, TBL3, RPP30, COPS3, SNRNP25, SHQ1, SNAPC1, MED4, UBA3, TSG101, NSA2, HNRNPL, GAPDH, THOC7, PPP1R10, IK, MED26, IPO11, SCYL1, NUP98,
PSMC6, KRR1, CHMP2A, KAT5, BYSL, ELOB, LSG1, RPS15, SEC61G, H2BC11, TOPBP1, SF3A3, MDN1, ACTL6A, RPS27A, HSPE1, PCBP2, RANGAP1, VPS33A, CRKL, DDX18, ZNHIT2, ZNF207, VPS13D, WBP11,
PTPN23, EBNA1BP2, POLD1, WDR77, EIF4E, SAE1, GPS1, KRI1, TMEM258, TOMM40, LTV1, TPT1, AFG3L2, RBM25, CTR9, MED22, SMARCB1, CENPW, GINS3, UNC50, HMGN2, HGS, TMED7, KNL1, DDX20,
SKA3, PCF11, TUBGCP4, PPP4C, TUBGCP5, EMC3, ACTR8, KRABD5, TOP1, MMS19, CEP192, DHX33, H3C15, USP7, PMF1, TUBA1C, CCNK, SLU7, PRMT1, CNIH4, RMP64, TRAIP, TICRR, RFC5, NOP9,
ORC6, NDOR1, VPS28, NELFA, PLK4, NRBP1, RBMXL1, SNAPC2, CENATAC, JAZF1, FCF1, MRPS21, CDT1, TSEN54, NPAT, POLR1F, PWP1, LSM8, SOCS3, TIMM44, DSN1, CDC42, EIF4G1, POLR2F, MNAT1,
TRRAP, URM1, IPO13, TSPYL5, RBBP4, DYNC1I2, C19orf53, ZSCAN20, MFAP1, TTC4, RPL36, AQR, TARDBP, CHMP4B, CHMP5, TRAPPC5, ZNF559, CDC73, GTF2H1, PFDN6, CPSF2, CACTIN, EXOSC7, SKP1, ELP1,
SNF8, NOLC1, TAF2, AGAP6, CINP, PPIL2, SNUPN, PPA1, KIF18B, BCL2L1, PPP1R2, ITGAV, IMP3, MIS12, ANKRD20A2P, HIRA, ANAPC1, HEATR1, USP37, UBA2, DPH3, STX18, RPS2, RPL36AL, WDR1,
EIF2B4, CCNA2, UFD1, PABPC1, PPWD1, POLR1E, CHCHD4, SKIC8, KAT8, CCND1, CENPK, POLR2H, CRLS1, NCAPH2, ARMC7, RIOK1, SNRNP70, GARS1, PLA2G10, LSM4, KANSL3, VIRMA, SUPV3L1, POLR1H, NUP214,
EXOSC1, OTOP1, CPSF4, MIS18BP1, USP8, METTL16, VPS41, SLC7A6OS, ALG2, RPS7, POLR3C, RPLP1, INTS14, CHTF8, NAA20, PSME1, PREB, GTF2H4, GNL3, HAUS3, PPARGC1B, EEF1G, NOL6, GRWD1, KPNA6,
EIF6, CCDC86, RPS12, FMC1-LUC7L2, PMPCB, MMS22L, NUP160, BANP, CCT6A, USPL1, POP1, GJA3, MTPAP, COPS8, VMA22, SART1, LARS1, RPS21, UFC1, PSMD2, RRP15, AK6, ELL, SPDL1, PSMG3,
KIF18A, ILF2, DCTN6, NSMCE3, FAM25G, EIF3D, ANAPC5, PDPK1, RPL6, CDK11A, SKP2, ALG1L1P, CIAO2B, NCAPD2, ATRIP, SMG5, FNTB, PPP1R8, TNNT2, NUBP1, ACTR2, YARS2, ACTR10, CCT5, KDM2A,
DDX24, LCE1C, ARGLU1, COG1, CMTR1, ILK, TAMM41, OSTC, EXOSC5, SNIP1, ANAPC15, MOCS3, UBE2N, WDR73, LSM3, CSTF1, PCID2, HAUS6, RTF2, BARD1, YAE1, ZNHIT3, HNF1B, NAE1, OR5K2,
SNRNP27, INTS8, TERF1, EXOSC4, SON, IER3IP1, HNRNPU, PPIL4, TPR, PPY, METTL14, NFYC, COG2, RBBP5, SNAPC4, DDX11, CHORDC1, BRAT1, U2SURP, EEF2KMT, EIF2S2, MED18, YBX1, MPHOSPH10, PSMB5,
UTP23, PRRC2A, MFN2, NUP88, TTC1, MED6, GBF1, RPS3A, ESF1, RPL17-C18orf32, ZMAT5, TICAM2, CSTF3, METAP2, CUL1, ROMO1, PPIE, CHD4, NHP2, CEBPZ, DCTN2, ERCC2, WDHD1, RPAP2, MYO1H,
POTEG, PSMB1, GALP, PRPF3, PSMD12, ZNHIT6, BRF1, GTF2F2, AFG2A, SYMPK, NCAPH, BORA, UFSP2, BNIP1, POLR3E, ZBTB11, TBCC, EFTUD2, VMP1, EP400, OR4F4, ESS2, BCAR1, SDC1, DDX6,
RAB10, MRPL21, NRF1, IARS2, HDAC3, PAF1, EIF1, NCAPG2, CHMP7, GAB1, INS, UBE2H, HNRNPH1, BUD13, ARID3A, SF3B6, PTBP1, NDUFAB1, TAF7, NOC2L, ACTR6, SUMO2, ORC1, KIF2C, ODR4,
AAMP, KLC2, URI1, PPP6C, MRPL45, LSM6, EIF4B, PI4KA, AHCYL1, H2BC13, SDAD1, TMEM167A, SLC35B1, NOL12, SMN2, MED7, TAF10, EMC1, ANAPC13, UBAP1, ERCC3, CCAR1, RGPD6, PDAP1, BRD4,
VPS35, PNN, PRMT5, RTTN, HSPE1-MOB4, UBE2L3, ATP6V0D1, SUGP1, RICTOR, BCLAF1, H2BC14, COPS2, RPS5, ATP6V1D, RIOK2, HSPD1, METTL3, NOL11, MCM3AP, ZFP69B, LSM5, EIF5A, TIPIN, FIP1L1, RPP25L,
PAX8, PPP1R11, ZBTB35, HMGCR, POLR3D, CYCS, TFIP11, ATP5F1B, SRPRA, EWSR1, INO80, UBC, XRCC5, TMED10, NPM1, RMI1, ARPC3, CPSF3, LRRC37A3, GTF2E1, CPSF6, NELFCD, MRPL57, SMNDC1, NUP107,
PYM1, MCMBP, NDUFS5, PDCL, UBIAD1, TBC1D3B, VMA12, EXOSC9, CIP2A, WDR33, SNRNP48, EIF2B5, RBBP8, NAF1, MYBBP1A, CEP131, ELP2, AGAP5, CENPT, WDR70, UTP18, CPD, NOL7, CHCHD1, PTAR1,
GTF2A1, H2AX, SRRM2, NUP153, FAM32A, CEP85, NSMCE1, PSMG1, RABIF, ATR, BOP1, SRP9, SPDYE1, RNF14, ARFRP1, CTNNBL1, RBM28, RTF1, CDK6, TP53RK, FAM86B1, INTS12, GET1, EXOSC2, INTS6,
H2AC20, DDX51, H2BC4, GPX4, COG4, UTP3, SSBP3, ZW10, C19orf25, PTK2, SEC23IP, HLA-C, NUP54, IFITM2, ATP5F1D, ATP5ME, DCLRE1B, NAA25, RNPS1, NBAS, NBPF3, RARS1, CLSPN, CHGA, GET3,
EIF3J, OIP5, KCMF1, TAF1D, UBE2G2, PTPN11, RPF1, INTS15, GEMIN6, TSEN34, YIPF5, ATP6V1H, PKM, CTU2, NXF1, EMC4, OST4, MRPL10, LRRC37B, TTI1, RPS27, SENP6, WDR26, GTF3C5, HSPA8,
TPRKB, EXOC7, UFL1, MRPL43, NUP62, CEP43, WWTR1, MAT2A, AQP7, YY1, PSMC2, ZNF407, DCTN3, RPN2, ILF3, UTP6, BRCA1, DENR, ANAPC10, NUBP2, ZBTB17, YEATS2, STRAP, ZNF492, ATP5MF,
VPS37A, MRPL33, MAPKAP1, RBAK-RBAKDN, HEATR3, VPS29, ARPC4, EEF1B2, CPNE7, SMC6, DIS3, SRFBP1, DDX27, BUB1, PCBP1, NFYB, CMPK1, UBA52, UTP11, BTBD6, RBBP6, ZNG1B, WTAP, TMEM184A, DMRTA2,
METAP1, NOL8, 729574, NUCB1, PGS1, RFC4, NOS1AP, AKIRIN2, GAR1, EXOSC3, BRD2, RTCB, GRSF1, ZFP36L1, DDX21, MED20, NBEAL1, LINC03124, DBF4, HOXD13, SERBP1, HAMP, DR1, ATP5F1A, CRIPTO,
RFFL, ATF4, RHEB, CNN2, DNTTIP2, RIF1, HECTD1, HMGB1, PPP1CB, GUCA2A, CENPE, KRTAP5-7, CDC26, DCTN4, POLD2, MOG, SLC7A8, LIN52, TFAM, COG6, RPE, ACTB, GTF3C1, MCM3, NUP205,
ATP5F1E, GOLGA6A, DNAJC8, KTI12, SLC39A5, ZNF676, PSTK, YEATS4, SNAPC3, SYVN1, GPR137, PFDN1, TIMM13, CTAGE9, CCDC174, BTF3L4, RPL7L1, BTBD9, KRT10, KRTAP4-2, VPS45, IFITM3, SEM1, RRP7A, POU5F1B,
SMARCE1, DHPS, PSMD8, ZNF574, NCOA4, INTS13, ACTR1B, COX7C, DHX16, NOP53, OR1D2, PTPA, UTP25, ATP2C1, H2AC12, C1QTNF4, XPO5, TOMM20, TTI2, NAGLU, TMEM41B, VPS54, DDX23, PPP1R7, WBP1L,
AATF, INTS2, POGZ, EXOC3, ZC3H18, H3-3A, RPP38, SUPT4H1, PPIA, DDRGK1, LSM11, GTF3C2, CDK2, HYPK, NUFIP1, ATP5F1C, FAF2, EXOC5, IYD, MRPL39, PRPF39, NUDT4, DCTN1, PPME1, DICER1,
FTSJ3, BCAS2, TUBA1B, ELAC2, PCNX3, COX5A, MAP2K7, KIF14, BTF3, RBM42, ABT1, DDX19A, CFL1, PTPN1, PSMB6, AHCY, POTEH, ARPC2, RNF8, ANKRD49, MRPS23, TBCA, ATXN7L3, ATP5PB, ELOA3BP,
ACD, OR4S1, GPR17, PCDH1, NEMF, DHX9, USP39, DSCR4, PGAM1, NGDN, H2BC6, WDR25, TEX10, SURF6, DOHH, RTRAF, PTCD3, TUBB8, DDX19B, H2AC4, ZNF335, SDHD, SRRT, TUBA1A, EXOC2,
HAPSTR1, EXT1, TEDC1, THG1L, ZCRB1, CWC27, ACIN1, PNKP, DDX59, MRPS16, WDR46, OR2T3, PSD4, NHEJ1, PPRC1, RPSA, HSPA14, SRSF10, KLHL11, PC, GOLGA6L10, CCDC78, PNPT1, SIN3A, TBC1D29P,
TRNAU1AP, NASP, NELFE, SFSWAP, KDM4A, TSEN2, KRTAP9-4, LSM10, COX17, ZCCHC9, PRORP, KANSL2, SEPHS2, DDX46, EPN3, GTF2H3, CFAP144, TFB2M, CYFIP1, WDR4, SARS2, TIMM9, MVD, CXCL14, FNBP4,
ITGB5, RAB1A, STRN, ZNF442, ZNF254, ISCA2, OR7A17, PAXBP1, SMC4, C9orf78, GEMIN7, HCRTR1, GSDMA, TGS1, TELO2, ARGFX, RCC1L, LETM1, TEKT2, TBC1D3F, AGBL4, STRIP1, SET, URB2, ATP5MG,
MARS2, SNRNP40, POLRMT, GEMIN4, PRR22, OR1J1, CCNB1, MDC1, SPATA31A6, PPP4R2, COG8, PTMA, CSNK1A1, CRACD, TSSK3, POLQ, MRPL55, TCOF1, TUBB3, ACTR3, MED21, RBM48, ELOC, RIC1, H3C13,
RANBP2, LSP1, INTS10, VPS52, CENPA, UBE2C, METTL1, MCRS1, MRPL53, CLPS, TPI1, MRPL49, HJURP, KLF7, CAMLG, TGFBRAP1, MANF, REV3L, ZNF317, SLC25A10, MAGOH, LENG8, DNM2, NHLRC2, SSB,
MGAT1, TRMT5, MED28, TXNL4B, PRP4K, PSMC4, XRCC1, IPO9, VPS16, ATP13A1, OR9Q2, DTX2, SSBP1, ATP6V0A2, PPP2R3C, ARRB1, CFD, FRG2, BDP1, NDUFB3, ALYREF, BAK1, SYT1, WDR24, TM7SF2,
CTBP2, SARNP, ZNF253, OSBP, RSRC2, GOLGA6D, H3-3B, PDE4DIP, MRPL38, GPAT2, ETFB, PFDN5, IMPDH1, PRPF18, PRPF40A, SCGB1D1, EXOC1, TRAPPC2L, MRPL16, NCKAP1, OR10C1, SLC22A25, GABPA, RAB18, E2F1,
RCL1, HAUS8, TARS2, JUN, VARS2, WSCD2, SRCAP, TMSB10, GLE1, NFRKB, TEPSIN, HNRNPM, CDC40, SLC7A1, GABPB1, ZNF169, GOLGA8K, DDX52, SRP19, STIL, SLC25A28, ACTR1A, OR1E2, CSH2, GZMH,
SEC23B, NOTCH2NLA, GTF2I, RPS10, FRG2C, HSD17B12, ACTL7B, ISG20L2, CADM4, OR7A10, TTF2, H2AC13, GFER, CFDP1, LST1, TAPT1, PKN2, GTF2H2C, KMT2D, LRPPRC, TAF13, ZNF468, TACC3, EGLN2, STON1-GTF2A1L,
TBCE, ZNG1C, PDCD6, CCDC59, EMC2, TMEM127, DLG5, CHMP1A, DNAJC21, RPL41, FGF10, RNF4, ECT2L, KMT5A, THAP1, VPS72, PRDM10, SLC35G6, KLHDC8A, CWF19L2, EXT2, GOLGA8N, MYADM, OR4A47, HAPLN2,
CENPH, EXOC8, ASF1B, RAD51D, POMP, EARS2, ARMH1, CCL16, DPY19L2, RSU1, C1orf216, RAB1B, MRGBP, DNAJA3, RRP9, ZFP90, KLF17, CENPC, EIF5B, RFC1, FBXW11, KANSL1, OLFML3, ITGB7, MRPL54,
INTS7, ING3, CENPS, PPIL1, MAEA, RPL28, CYS1, DEK, KCNK4, ELOVL1, TEN1, VPS37C, ARHGAP9, H2BC3, SPTLC1, STT3B, MRPL12, FURIN, GNB2, PI4KB, UVRAG, ZPBP2, MRPL18, EIF1B, CDIPT,
OR6F1, VCL, TSLIG1, KCNA10, NUMBL, SLC25A26, C3orf38, MINDY2, DNAJC11, PIK3CB, ARID1A, MKNK1, ZC3H8, S100A11, ZNG1E, ZNF687, SPRR2G, ANKS6, SDHAF2, GGTLC2, EHBP1L1, ADAT2, SETD1A, HSD11B1L, TUBD1,
THOC3, OR4D10, PTPRU, OR2T5, CDC42EP2, ABCG1, CAP1, CHTF18

Cells: SLR26 (Renal Cell Carcinoma Cell Line)
Setup: Timecourse, 21 Days
Phenotype: cell proliferation
